CPC006 HEPG2 6H-pifithrin- a hydrobromide-69.83
Homo sapiens, Enrichr library LINCS L1000 Chem Pert

Set type: genes differentially expressed after treatment with a drug or compound
Resource: https://clue.io/

Up-regulated or higher (39):
ABCC8 ADAMTS7 AK2 APOC1 ARID4B CA4 CAB39 CALU CCDC144A CDC40 CFAP68 CHRNG CLOCK DMWD FUBP1 GTF2E2 H2BC8 HACL2 HDAC6 HEXA HTR5A IGF1R INF2 MPP3 MRPL15
MVB12B NABP1 NPRL3 PPP2R5D PROS1 PRPF18 PTPRF PWP1 RELB SH3BP5 SLC5A6 SOS2 ZNF821 ZNF83

Down-regulated or lower (35):
TMT1A FN1 ATF7IP L1CAM GRB10 REEP4 DAXX ATP6V0E1 DNAH3 ZPBP ALDH18A1 LAMB4 PTGDR FGFR3 COPE SOX11 ZNF839 DNAJC9 BCAT2 BTF3P11 KLF3-AS1 IL16 ADRA1A OPRM1 ICAM3
DNAJC6 ARMCX6 AKT3 PAGR1 ATP6V1E1 UBE2L6 SLC26A1 RREB1 HADHA CDKL5
